Gene list: Ethylene Glycol-3525 mg/kg in Water-Rat-Kidney-3d
Species: Rattus norvegicus
Database: Enrichr library DrugMatrix
Set type: genes differentially expressed in rat or human cells and tissues after a compound
Resource: https://ntp.niehs.nih.gov/drugmatrix/

Up-regulated or higher (335):
Abhd14a Abhd14b Acaa1b Acadl Acadvl Adi1 Adora3 Agxt2 Akap4 Amacr Anapc15 Anapc2 Araf Arhgap8 Arid2 Arpc1a Asic3 Aspg Atp1b1 Atp1b3 Atp5pb Atp6v1c1 Atp6v1h Baat Banf1
Bcas2 Bdh2 Bkgd Bnip3l Bri3 Bsg Bsnd Btbd2 Btf3 C13h1orf115 C18h18orf32 C1h11orf58 C1h11orf98 C5h1orf210 Capn15 Ccl6 Ccs Cd63 Cdk5 Cdo1 Cela1 Chst10 Churc1 Ciao2a Cib1
Cisd1 Clu Cmbl Cndp1 Coa4 Comt Copb2 Cops9 Copz1 Cox14 Cox7a2l Cpq Cpt1a Crym Cryz Csad Cstb Cth Ctsd Cxhxorf38 Cyb5a Dapk1 Ddx27 Decr1 Dhrs1
Dio1 Dmac1 Dnpep Dusp2 Eef1b2 Eif3g Emc6 Entpd4 Epcam Ephx1 Ezr Farsb Fbxo9 Fcf1 Fcgr3a Fn3k Folr1 Fuom G0s2 Gadd45gip1 Gamt Gclc Gclm Ggh Ghdc
Gldc Glod5 Glyatl2 Gnb1 Gng13 Gpx2 Gpx8 Grpel1 Gss Gsta2 Gsta3 Gstp1 Guk1 Haao Hacl1 Hadh Hbs1l Hcfc1r1 Hfe Higd2a Hikeshi Hnmt Hoga1 Hpn Hprt1
Hrg Hsbp1 Iah1 Ibsp Id3 Idh3g Il33 Imp3 Inhbe Inmt Irf9 Isca2 Jagn1 Katnbl1 Kcna2 Kdelr1 Kgd4 Khk Kiaa1191 Kifc1 Pnp Kmt2b Kti12 Lactb2 Lage3
Lamtor1 Lias Lrpap1 Lypla1 Macrod1 Maf1 Mag Manbal Map2k5 Mat2b Mbd3 Mccc1 Mcee Med6 Mgat3 Mgst1 Mpc1 Mrpl15 Mrpl32 Mrps16 Mrps24 Mrps31 Mrps33 Mrps5 Mtch2
Ncbp1 Ndufa10l1 Ndufb11 Ndufs7 Nedd4 Ngdn Nipsnap1 Nit1 Nit2 Nlgn2 Nme1 Npc2 Npm1 Nptxr Nr1h4 Nubp1 Nudt14 Nudt7 Odc1 Oxa1l P4hb Pabir1 Papss1 Pbld1 Pccb
Pck1 Pcmtd2 Pecr Perp Pfdn5 Pgrmc1 Pip5k1c Pklr Plac8 Pld2 Pnrc2 Pold4 Pole4 Polr2c Polr2i Ppp1ca Ppp2ca Prdx1 Prkd3 Prlr Prpsap2 Prr14l Prss8 Psma1 Psma6
Psmb10 Psmb3 Psmb7 Psmc4 Psmd13 Psmd3 Psmd4 Pth2r Puf60 Pxmp4 Rab29 Rai14 Rangrf Rarres2 Rbpms2 RGD1561181 Rnf114 Rnf181 Rnf5 Rnls Rpl12 Rpl21 Rpl39 Rps10 Rps11
Rps19 Rps20 Rps6 Rrp7a RT1-Da Rufy3 S100a4 Sar1b Sars1 Scp2 Sdcbp Sec31a Selenbp1 Selenop Septin4 Serp1 Sert1 Sft2d1 Shmt2 Slc17a5 Slc22a1 Slc22a2 Slc25a10 Slc25a33 Slc27a2
Slc35b3 Slc37a4 Slc3a1 Slc6a18 Slc7a12 Slco1a1 Slpi Smad5 Snn Snw1 Spats2 Spp1 Srrm2 Srsf5 Ssna1 Stmp1 Suclg1 Sult1c2a Tacr1 Taldo1 Tarbp2 Tatdn2 Tbca Tcea3 Tff3
Thada Thnsl2 Timm13 Timm17a Timm21 Tmem126a Tmem14c Tmem205 Tmem223 Tmem256 Tmem50a Tmem50b Tmlhe Tmt1a Tns1 Tpm4 Trap1 Trappc1 Trappc6a Trnt1 Tsen34 Tspan8 Tst Ttc1 UGT1A6
Upb1 Usp2 Vkorc1 Vps29 Vps51 Wfdc2 Wnk4 Ybx3 Ypel3 Zfp746

Down-regulated or lower (265):
Aadat, Abhd17c, Abtb2, Acaa2, Acat1, Acot9, Acsm2, Acta2, Acyp1, Adnp, Agrn, Akap17a, Akr1a1, Ankmy2, Ankrd13c, Anpep, Anxa1, Ap2m1, Apcs, Apoe, Arhgef12, Arl2bp, Arl6ip5, Atp5f1a, Atp5f1c,
Atp5mc1, Atp5mc3, Atp5mf, Atp6ap2, Atp6v1a, Azi2, Bag3, Bex3, Btg2, Calb1, Canx, Cbs, Ccn2, Ccnl1, Cd74, Cdh1, Cfl1, Chchd3, Chpt1, Cic, Clta, Cltc, Cltrn, Cnot10, Cnot9,
Cops2, Cox5a, Cox7b, Cr1l, Cryab, Csrp1, Ctnnbl1, Ctsl, Cul3, Cxxc5, Cyb561, Cyb5b, Cyp2e1, Dab2ip, Dcxr, Ddc, Defb1, Depp1, Dgkg, Diaph1, Dpp7, Dusp3, Dusp7, Eci3, Egf,
Ehd1, Ei24, Eif4e, Eif4e2, Eif5b-ps1, Eln, Emc10, Enpep, Epb41l5, Ephx2, Eps8, Esd, Etfb, Etnk1, Faap24, Fads1, Fahd2a, Fam120a, Fbp1, Fbxw5, Flna, Fos, Fth1, Fxyd2, Fyttd1,
G6pc1, Gatm, Gbe1, Gdi2, Glmp, Glul, Gpx3, Gstt3, H1f0, Hadhb, Hif1a, Hmgb1, Hmgn1, Hnrnpm, Hp1bp3, Hspa5, Hspa8, Hspe1, Id2, Ifrd1, Igfbp5, Immt, Irak1, Irf2bpl, Irf7,
Itgb1, Ivns1abp, Kank1, Klc1, Klf9, Klk1b3, L3hypdh, Lamp1, Ldhb, LOC103690178, LOC690109, Lrp2, Lsm5, Ltap1, Luc7l2, Macroh2a1, Marf1, Mdh2, Mif, Morc3, Mpp1, Mrpl16, Mtarc2, Mtss1, Mxd4,
Myh9, Ndrg1, Ndufa5, Ndufb10, Ndufv2, Nedd4l, Nedd8, Nfib, Nid2, Ninj1, Nme2, Nnt, Nrep, Osgin1, Pacc1, Pah, Palm2akap2, Pcbp1, Pex39, Pgam1, Pgcka1, Pgk1, Phb2, Pitrm1, Pnrc1,
Ppfibp1, Ppp2cb, Prodh2, Prph, Psat1, Psma5, Psph, Pts, Rab11fip3, Rab17, Rab5if, Ran, Rbbp7, Rbis, Rbm39, Rbm8a, Rbp1, Retsat, Rfk, RGD1565157, Rilpl2, Rnaset2, Rnf185, Rpl10, Rpl23,
Rpl6, Rps17, Rps8, Rpsa, RT1-DMb, Samm50, Scoc, Selenof, Selenow, Sfr1, Slc16a1, Slc25a3, Slc25a4, Slc4a4, Smim7, Smpd1, Sod2, Son, Sorbs1, Sparc, Spop, Spp2, Sptbn1, Stmn1, Stt3b,
Tagln, Tagln2, Tbce, Tceal8, Tfrc, Tgm2, Tgoln2, Tm9sf2, Tmed9, Tmem176a, Tmem183a, Tmem252, Tmem51, Tor1b, Tpt1, Trak1, Trim35, Trpm7, Tsc22d1, Tspan3, Tuba1b, Tubb4b, Txnl4b, Uba2, Ubl3,
Umod, Uqcrc2, Uqcrh, Use1, Uty, Vdac2, Vegfa, Wsb2, Ybx1, Ywhae, Zc3h15-ps3, Zdhhc16, Zfp36, Zfp36l1, Zfp36l2
